CPC004 HA1E 6H-proscillaridin a-10.0
Homo sapiens, Enrichr library LINCS L1000 Chem Pert

Set type: genes differentially expressed after treatment with a drug or compound
Resource: https://clue.io/

Up-regulated or higher (145):
ATP6V1E1, TMT1A, MYOZ2, FAM234B, ATP2B3, AMDHD2, APOOL, KCTD5, ADAMTS7, ZNF814, SYK, ACKR4, ZNF768, CST8, GTF2H2B, CARMIL1, CETN2, NUSAP1, ERG, CD58, HOXA1, ATP11A, ATXN2L, CA4, CYP3A7,
RAB3GAP2, JPT2, ANP32A, HNRNPH3, CPS1, CENPS, PRCP, KCND3, GGCX, CLDN7, RETREG2, COL1A1, APOE, SMNDC1, RAD51C, AQP1, CALU, APOO, UBQLN2, HNRNPA3, NPDC1, LAMB4, ATP5F1D, RAD50, ITCH,
DPM2, ACSF2, TBC1D1, GFAP, LAP3, FZD10, ADCY2, BCAP29, LHCGR, DHRS7, AGO2, ADRA2A, HDAC6, KCNK12, SH3BP5, CACNG5, TMEM97, ABCA5, CFH, MOCS2, FOXO1, CCR1, ZNF813, ITM2B, EED,
KIF5C, CD44, APBA1, UTP14A, ATF1, PPP1CA, ATP2B1, BAP1, BAHCC1, TSKU, ITGA2B, FAM149B1, GPR107, FKBP1A, HOMER2, APOA1, HNF4G, ARID5B, ARHGAP28, ARL6IP4, CEACAM3, PRKAG2, SMYD3, DKK3, ARPC4,
POLR1C, ADCYAP1, ABCF2, BEX4, CHI3L1, BCL6, ABCA6, DDX28, ALDH7A1, WASHC3, OR2B2, ADRA2B, EIF4E, AKR1B1, ANGPTL2, UBE2C, BCLAF1, KIF18B, SLC14A2, CPS1-IT1, HNRNPAB, NOTCH1, GRM5, KLRC3, CERS4,
CYTH1, OGG1, STAMBP, CCDC59, SLC26A1, ATP1A1, CHMP1B, NABP1, CDK13, FERMT2, ATXN10, CLIP1, DDR2, PHKB, AP2S1, NPAS1, C11orf71, EMC7, IL15, CDH6

Down-regulated or lower (96):
ACAA1, ACTB, ADAM28, ADH5, AKT3, ANGEL2, ARPC2, ASF1A, ASGR1, ATG13, BBS4, BCLAF1, BLNK, BLOC1S1, BLVRA, BRD3OS, BSPRY, C2orf68, C3, CACNA1I, CALM1, CANT1, CAPRIN1, CBLL1, CCL22,
CDK9, CEBPB, CENPC, CHIC2, CHRNA5, CRY2, CSF2RA, CYB5B, CYP2E1, CYREN, DCAF16, DECR2, DICER1, DKK3, DMAC2L, DOCK6, DYRK1B, EGFR, ELAVL1, ELOVL6, EML3, FBXL6, FEV, FYN, GABPB1-IT1,
GJB3, HFE, HLTF, HSPH1, IFT74, IGHM, ISG20, ITFG1, ITSN2, JAG2, KXD1, LIMK2, LYRM1, MAGI1, MAPKAPK2, MEAK7, MELK, MMP1, MTHFD2, NT5C, NT5DC2, NUS1P3, PPP1R14B, PRR5, PTK2B,
RAB3GAP1, RECK, REEP4, RELB, RFC2, RITA1, RNPS1, RREB1, SCRN1, SKIC2, SLC19A4P, SNHG20, SYT1, TCP11L1, TERF2IP, TOX4, TP53BP1, TSPAN4, TUBB6, ZNF10, ZNF586
